# SLC7A8

Organism: Homo sapiens
Source: Harmonizome dataset LINCS L1000 CMAP CRISPR Knockout Consensus Signatures
Set type: gene perturbation
Association: gene-gene associations by differential expression of gene A following perturbation of gene B
Measurement: gene expression by L1000 assay

solute carrier family 7 (amino acid transporter light chain, L system), member 8.  (NCBI Entrez Gene Database, 23428)

Increased expression (249):
GAPDH, SYNGR3, SNCA, S100A9, PRAME, ADM, KRT13, SERPINB2, MRPS16, MAL, MAGEA3, CAMK2N1, NRN1, FGG, S100A8, PRKAR2B, CCL5, KYNU, COCH, HBD, ROBO1, PHLDA2, KRT15, IGFBP2, IL1RN,
CD59, TUBB2A, CCNB1IP1, CSTA, GZMA, MYH10, DCT, GNAS, RPS4Y1, RALB, GZMK, DEPP1, PI3, MS4A1, SLC4A1, SERPINF1, AHSG, SLC6A8, LY96, EIF2S3, BASP1, ITIH2, CD8A, BCL2A1, GJA1,
TREM1, EIF1AY, LCP1, MMP9, RPS5, HLA-DQA1, BEX1, SNHG32, SOX11, RAD23B, NIBAN1, TMEM158, IGFBP1, ALAS2, MARCKS, LTF, TCL1A, RGS10, CYP1A1, F2RL1, SH3BGRL, CD40, DNAJA3, CST7, KRT6A,
PPP3CB, YME1L1, ARG1, EIF5A, CD27, TNFSF4, SLC16A1, CLCA4, F5, MMP11, SSR4, ACP3, IL2RB, USP7, PRKCH, BEX4, DEFA4, KRT5, ENO2, FAU, S100A7, GYPC, SLC6A14, PMEL, PAX5,
UQCRH, RPL36, IKBKE, GPR65, EMC3, RPL10A, TYR, ITGAM, FDX1, PSAP, HLA-DRB1, CHCHD2, CD19, CXCL10, SLC25A6, TMEM59, AIF1, XCL1, SPTSSA, FXYD3, FGA, VSNL1, FCMR, RSL1D1, PIP5K1A,
CASP2, SUPV3L1, CCL20, MAGEA12, VAMP5, IL32, COL4A5, RPS8, NMD3, RPS17, CXCL9, PIGP, APOB, UBB, HDDC2, DEFB1, ATP5PF, RPL14, HBB, PRDX6, MMP8, PGD, LCK, FGR, PHB2,
GZMH, SNX3, FCN1, F12, KLRB1, AHSP, SERPINA7, RIPOR2, HACD3, S100A14, FAM162A, UQCR11, GCH1, CD3E, BAMBI, APOC2, SPRR1B, SPINK5, HIGD2A, CNIH1, CD3D, TMEM14B, SMPDL3A, MRPL35, TOX4,
MDH2, MRPL33, NDUFB5, GLRX5, OSTM1, LYRM4, RPL29, FOXG1, SELENOP, CEACAM8, SINHCAF, MREG, AFP, FGB, SEC13, DPH5, SV2A, HSPH1, ATP5MJ, SHROOM2, MLANA, HTRA1, H2BC21, PHACTR1, PYCARD,
ARNT2, C1RL, TSPAN31, ZNF512B, APOA2, LETMD1, ATP5F1C, NKG7, GNLY, C1orf54, SAT1, ITIH3, ATF3, KLRK1, USP9Y, F3, BCAS3, GLUL, CD55, NDN, RRP8, NCOA4, MAP1LC3B, NIPSNAP1, MYL12A,
LST1, ADAMDEC1, THBS1, HLA-DOB, A2M, CCT4, COX7A2L, SLC5A6, TUBA1A, CNN3, CTNNB1, HBZ, DBN1, GNS, POU2AF1, HACD1, TIMM22, MCOLN1, HOXB2, GBP1, SERP1, PHLDA1, OXTR, LGALS2

Decreased expression (248):
ZDHHC6, AKR1C3, MAP7, CXCL14, DDAH1, IFIT1, NFATC3, PLAAT3, ADIRF, PCSK5, MGLL, SCGB1D2, BHLHE41, ID4, TOB1, MYO5C, HOXC6, DACH1, NAT1, HERC6, GOLGA8H, IL1R1, NDNF, QKI, ZBTB18,
LY6E, MET, GPM6B, ASS1, ADGRF5, MSN, PDZK1, CTBP2, LIMCH1, RBPMS, ATP1A2, BIN1, SPRY2, CHRDL1, TPBG, HNRNPA2B1, TPSAB1, SEPTIN10, FGFR1, G0S2, BGN, PFKFB3, GAREM1, COL14A1, ADD3,
PODXL, PTPN13, NFIB, IMPA2, RHOBTB3, SLC39A8, MX1, DAPK1, EFNB2, PTN, S100A11, CRYAB, TMEM100, CRYBG3, IFRD2, ZNF423, DDX39A, SNRNP70, MMP7, GAS1, PUF60, LGR4, ADGRG2, PROS1, SYNE1,
ADCY9, THBS4, MYRF, AGR2, TPPP3, CXCL5, MATN2, KLK6, CNOT4, GATM, MID1, OAS3, ELN, IGFBP6, MGP, MMP3, RASA4, SCGB2A2, TNFAIP6, GOLM1, PTP4A2, LAMP5, ANKRD10, ZBTB20, HIP1,
EPHB2, MFHAS1, SUV39H1, DYNLL1, SYNE2, ASRGL1, CPT1A, PTPRD, CYBA, PRUNE2, NTRK2, TXLNA, CAVIN3, TTC39A, HSPB8, TECR, SLC1A3, CDC25B, CDR2L, GGCT, NAE1, SCRG1, CXCL3, NR2F6, CUEDC1,
SLC26A2, GAS6, CCND1, SYNM, CXCL1, MDFIC, SLC16A5, CFH, SLC34A2, GOLIM4, KLF5, LPCAT1, MT1E, SLC30A1, PSMD11, TSPAN12, COMP, ARHGAP29, SLC75A1, TGFBI, PDGFRA, LPAR1, SRGN, CTSZ, SPINK1,
KCTD14, HMGN3, REEP1, DKFZP586I1420, DPY19L1, FBLN5, CDC20, KCNJ16, HGF, CACNA2D2, ZNF302, PTGDS, MBL2, SPRY1, RGS5, PRODH, SIM2, LTBP2, ACSL5, RASIP1, DPYSL2, IL6, DEPTOR, SMC1A, GPSM2,
MT1M, HNRNPDL, SORL1, SIX1, PPFIA1, PROCR, PBK, ACTN4, AQP1, VPS13C, DIXDC1, LAMA5, HSPA1A, BUB3, SORD, NEBL, PLEC, TNNT1, MNAT1, SLC4A4, SUSD6, TSC22D4, SIK3, CDH11, SLIT2,
AKR1C1, DNMT1, PLPP3, INHBA, TBC1D12, HLA-C, TSPAN13, CUX1, SLC38A1, NLGN4X, HELLS, GSDMD, AGAP1, TMEM47, COQ8A, MNS1, AMACR, UBE2S, IFI44L, REX1BD, NRCAM, IGFBP4, SPAG5, BMP2, SLC12A2,
ASPA, NNMT, PTGS2, IFI44, ADAMTS1, COL9A3, MTRR, SKP2, TMT1A, LUC7L3, FOXM1, PROM1, ANO1, SNAPC1, MT1F, IGF1, CLDN3, FUT8, KRT7, INSR, IRX5, MYL1, HERC5

Link: https://ncbi.nlm.nih.gov/gene/23428
